Darinaparsin
Homo sapiens, Enrichr library LINCS L1000 Chem Pert Consensus Sigs

Set type: genes differentially expressed after treatment with a drug or compound
Resource: https://maayanlab.cloud/sigcom-lincs/#/Download

Up-regulated or higher (245):
ACP6 GMNN ACOT13 PRTN3 CKS2 TMEM106C HOPX TACSTD2 CLU F3 MGP ADORA2B ISG15 PCOLCE2 ENPP2 FPGS VEZF1 RAB13 OAS1 TENT5A PCSK1 EMP1 CRYM SEMA3A SYNGR2
CPA3 NRP1 PTGDS BPHL MMD CAV2 GNG11 CYB5A TNC GLIPR1 SPC25 GTSE1 CCL19 SNRPD2 AQP4 HOXC10 CANT1 RIN2 DOCK4 SDC2 LTF KHDRBS3 RRM2 TRIM14 POLR2I
CHN1 PTPRO PDGFC TMEM100 GRB7 TXNDC9 EREG EMP2 RACGAP1 RARRES1 NKX3-1 IL7R TSPAN6 PEA15 OLFM4 MMP8 CNN3 GNAS QDPR CYP1B1 IFI44 KRT5 MMP7 DNAJA1 CEP55
RFC3 PTPRZ1 GRIA2 AZGP1 POLE3 KCNN4 ERGIC2 AQP3 CDCA3 IL33 NQO1 WFDC2 CXCL14 TPSAB1 NUSAP1 UBE2G2 ASPH ALDH1A3 LIMCH1 IFI44L LYPD1 CCNE2 PLGRKT MRPS16 CD84
S100A10 LMO3 GPRC5A PFDN5 POLR2D CENPB DUSP6 DSCC1 SLC5A6 SFTPA2 CD52 SPARCL1 TLR4 CCDC86 NAT1 RPA2 SDC4 CEACAM8 ID3 IL1R1 CXADR GUCY1A1 NDNF CSRP2 EPHA4
GEMIN6 TOB1 TPSB2 CLEC5A S100A2 TPX2 PLK1 CCL2 NDUFB6 EFEMP1 TFPI2 TSPAN13 RAD51AP1 GINS1 ARID5B CDK14 MYBPC1 ANXA1 LPL DCK ODAM SYNM IPO13 TPM4 SCGB1A1
EIF2S3 DLGAP5 CNPY3 C1RL PLTP ABCC3 MSMB TSC22D1 TCIM PTGES RNASE1 CASP1 BANF1 ARAP3 MREG GFAP MPO CAV1 CSTA CCNA2 HMMR PAK1 PLEKHF2 MNAT1 MKNK1
POLR2J KCTD12 NTRK2 KLHL9 TACC3 ADIRF RFC2 KIF20A WNT5A PON2 ADRB2 SPRED2 BST2 IFIT1 NFIB KRT14 MRTFB DMD ARF3 HERC6 NOP16 DKK1 FHL1 MMP9 LAMP3
UAP1 TOX SLC22A4 SNAP25 KIF23 KMO CCND1 CRKL POLR2K ZNF395 FOXG1 RBBP4 PIK3CA TM4SF1 SNRPB GRWD1 CD74 NPM1 APOD MANSC1 ENC1 IGFBP2 TNFSF10 PLPPR1 PTRH2
TRIM2 OTULINL SAR1A HLA-DRA CDKN3 IFIH1 OAS3 PID1 TAGLN2 ZNF586 TRIB2 SLPI NSL1 MYBL1 RRS1 GGH CD59 PDZD2 ARHGDIB OAS2

Down-regulated or lower (240):
SCD, GAS1, MICAL1, TOP2B, CTH, COBL, SEC63, COL14A1, ATF4, CCN2, LXN, ENPP1, INHBE, IGSF1, STK38, TFF1, PHGDH, PLXNC1, SERPINB4, BTG2, INPP4B, COXFA4L2, HLA-DQA1, CLPX, PMEL,
EGR2, ACKR3, POU2AF1, EGR3, CD69, ADAM10, PLK2, BGN, THBS2, ANGPTL2, SESN1, ADGRG6, ABAT, IL32, AFF1, DNAJB14, CBS, MZB1, F2RL1, C2, GOLGA8A, SLC6A8, MYO15B, SLC38A1, AKAP12,
ATF3, RGS16, CEMIP, STAM, NBPF10, KAZN, AHNAK, SIDT2, CCL4, SPOCK2, DACT1, CDC20, ADA2, DAPK1, CD55, ADGRL2, BLVRB, PDLIM2, NOTCH1, TJP2, GALNT12, PNISR, CRABP1, RDH11, GALC,
ALDH1A2, SHMT2, CCL5, MMP14, SEMA4D, FOXN3, ETS1, TSC22D3, GADD45A, ATP6V0A1, AEBP1, KDM5D, KDM3A, CITED2, HSPG2, TPP1, DHRS2, COL11A1, ETS2, MMP11, RBP1, FLNB, ZBED2, KIAA0513, BID,
TMEM176B, NID2, MORC4, MAGED2, FMO1, CXCL12, FMO2, MFAP5, ALDOC, HBD, HK2, BASP1, PEG3, BEX4, XPNPEP1, MPPED2, DDIT3, FRS2, ALDH2, RNASET2, UBR4, CHIC2, HSPA1A, BHLHE40, PDZRN3,
FGL2, ARFGEF2, CDH1, NSG1, ENOPH1, SUN1, IGFBP4, MYH10, EIF5, FUT8, FKBP1B, CD38, MYO1D, DCTD, IGF2R, SPATS2L, PHACTR2, HSPA13, TFF3, MAGED1, NEU1, RGS1, DCN, C1QB, RTN2,
BCL2L2, SLC3A2, PLAC8, VAT1, HACL2, CDKN1A, HBB, HMGCS1, RABGGTB, NID1, SFRP4, CBLB, VNN1, RET, SLC2A1, DYNC1LI2, NPC1, GPC3, HERC1, PPP1R3C, RARRES2, PRUNE2, GREB1, CDC34, TTC39A,
GOLGA8H, GRK5, TCTA, PSAT1, PPP1R13B, CELF2, ANKRD11, CD8A, MTHFD2, NUPR1, CTSL, RRBP1, XBP1, MDM2, CFDP1, GPX2, HSPA6, PPP1R15A, PCK2, SMYD3, AKR1B10, SNX7, KLF4, NFIL3, HMOX1,
CCDC92, CXCL8, CCNG2, GATA6, LGALS3BP, SEC31A, CAPG, SLC1A4, HERPUD1, DLK1, CHAC1, STC2, PDGFRA, PAN2, CALCA, SERPINB9, CRISPLD2, LIPG, ADGRG1, HSD17B2, TP53BP1, MARCKS, XPOT, QPRT, INSR,
CHD9, DDIT4, RPS4Y1, TNFSF4, ZFPM2, ASNS, PSMD2, EPYC, CYBA, APOC1, AGT, ZCCHC8, DYNC1H1, ABCC5, ISOC1
